Ddx39B Dna-Damaging Chemotherapeutic Agents GSE156543 1
Mus musculus, Enrichr library RNAseq Automatic GEO Signatures Mouse

Study: GSE156543
Set type: genes differentially expressed between conditions of a GEO RNA-seq study

Up-regulated or higher (250):
Chp1, Creb3l2, Col4a2, H2-M3, Agrn, C1s1, Atp2a2, Gfpt1, Igfbp7, Srpk2, Col4a1, Erlec1, Psap, Itpr1, Tead1, Myof, Epb41l1, Gsk3b, Gls, Fndc3a, Tcirg1, Ca12, Gsn, Usp9x, Htatip2,
Ece1, Ctsz, Cpd, Sec24d, Gm5637, Slc12a4, Atp6v0e, Psmc3, Chpf2, Lifr, Zswim8, Herc1, Gm12138, Sdc2, Rap2c, Smpd1, Bzw1, Stat3, Phldb2, Papss2, Nucb1, Ltbp1, Tnpo1, mt-Nd6, Wnt10b,
Rcn1, Ncstn, Hbp1, Tm9sf2, Itgb1, Glul, Amotl2, Timp2, Slc39a13, Copb1, Pcx, Ctsa, Fth1, Jak1, Mtpn, Gabarapl1, Mgat4b, Herc4, Itgb5, Cadm1, Optn, Fkbp9, Olfm1, Gm12015, Fbn2,
Perp, Dag1, Dusp1, Cyfip2, Laptm4a, B4galt1, Prss23, Mylk, Dner, Cdkn1a, Aplp2, Taf10, Igf2bp3, Aco1, Loxl2, L1cam, Col7a1, Surf4, Wdr44, Ptdss2, Nrbp1, Klhl15, Alpl, Itga5, Dab2,
Marchf6, Blvrb, Plxnd1, Grina, Itgav, Rbpms, Ccn2, Smarca2, Srp14, Chmp4b, Taldo1, Nptx1, Wbp2, Plec, Bcor, Stk26, Rhoc, Sema3b, Crabp2, Copg1, Slc7a2, Fhl2, Sod2, Erp44, Sik1,
Npas2, Fndc3b, Bace2, Folr1, Ass1, Tfrc, Fstl1, Usp47, Rtl8a, Slco3a1, Dynlrb1, Calu, Phlda2, Foxf1, Ube2h, Golga2, Lmbr1, Snd1, App, Mpp1, Atp6v1h, Tuba4a, Myo1e, Gprc5a, Sar1a,
Nfe2l1, Pxdn, Nfkb2, Tmem245, Slc49a4, Ilk, Akp3, Mmp17, Ankrd52, Ust, Rab5if, Atp1a1, Mospd1, Tmed4, Calr, Nup98, Ppp6c, Vav2, Lpl, Niban2, Ogdh, Pacs1, H2-T25, Scyl1, Gm5424,
Pde2a, Ilrun, Slc12a7, Megf9, Atp1b1, Lgals3, Maged2, Atp6v1d, Lrp1, Ypel5, Mvp, Ank, Idh1, Acsl3, Timp3, Basp1, Copa, Bmp1, Ptgr1, Asah1, Lmo7, Fam107b, Trio, Mff, Nisch,
Amotl1, Glcci1, Ccn1, Gstm5, Atp6v1e1, Arfip2, Sec22b, Celf1, Tob1, Kdelr2, Sbds, Synpo, Sqstm1, Pam, Wdr45, Podxl2, Gstp-ps, Arhgap42, Cpeb4, Nrp2, Bri3, Sgk1, Smoc1, Irs2, Fbn1,
Mkln1, Pon2, Col5a1, Fbln1, Pmp22, Pik3c2b, Ptgs1, Scara3, Col12a1, Gfpt2, Crim1, Epas1, Picalm, Anxa8, Csrp2, Sgms1, Folr2, Cemip2, Maob, Atp6ap2, Gm6308, Phlda3, Chpf, Rtn4rl2, Galnt2

Down-regulated or lower (250):
Aars1, Aasdhppt, Acaca, Acly, Adgrl1, Adgrl2, Afg3l2, Agbl5, Ahcyl1, Akr1c20, Anapc5, Anp32a, Anp32b, Apeh, Aspm, Atad2, Atf4, Rad54l, Bcl9, Bmp5, Bop1, Bub1, Cad, Calm1, Ccdc34,
Ccnb2, Cct2, Cct3, Cct4, Cct7, Cdc20, Cdc45, Cdh24, Cdkn2c, Celf2, Cenpv, Cep170, Chd4, Cip2a, Col1a1, Cps1, Cse1l, Csk, Csnk2a1, Dach1, Dbn1, Ddit4, Ddx10, Dek, Denr,
Dhfr, Dkc1, Dnm1, Eef1g, Eftud2, Eif3c, Eif4a1, Eif4b, Eif6, Emg1, Fasn, Fbl-ps2, Fen1, Fhod1, Fkbp4, Flrt3, Foxm1, G6pdx, Gcsh, Gm11224, Gm11675, Gm11914, Gm12461, Gm12482, Gm12503,
Gm12608, Gm13408, Gm14776, Gm14857, Gm14892, Gm14935, Gm15159, Gm15427, Gm17060, Gm2862, Gm37116, Gm5320, Gm5643, Gm5835, Gm5963, Gm6563, Gm7067, Gm7278, Gm7434, Gm7856, Gm8473, Gm9826, Gphn, Grk6, H1f0,
H1f10, H2ax, H2az1, Hddc2, Hmga1, Hmgb1, Hmgb1-ps6, Hmgb2, Hmgn3, Hnrnpa1, Hnrnpc, Hnrnpdl, Hnrnph3, Hnrnpl, Hnrnpm, Hnrnpr, Hnrnpu, Hnrnpul1, Hsp90ab1, Hsp90b1, Hspd1, Ilf3, Impdh2, Ints13, Ipo5,
Kars1, Kat2a, Kdm1a, Kdm2b, Khsrp, Kif11, Kif23, Kif2c, Kif4, Laptm4b, Las1l, Ldhb, Lmnb1, Lsm12, Marcksl1, Mcm3, Mcm5, Mest, Mlec, Pfn2, Mrpl37, Mybl2, Ncapd2, Ncapd3, Ncapg,
Ncaph, Ndc80, Nelfcd, Neto2, Myc, Nop56, Nop58, Npm1, Nrep, Nsd2, Nt5dc2, Nucleolin, Pa2g4, Pafah1b2, Pafah1b3, Paics, Parp1, Pcp4, Pde1a, Pfas, Phip, Pkp4, Plk1, Pola1, Ppib,
Prc1, Prkd3, Prmt1, Prmt5, Psat1, Ptbp1, Ptdss1, Pten, Ptma, Ptms, Pttg1, Rack1, Rad21, Rbbp4, Rcc1, Rcc2, Rdh10, Rpl10-ps6, Rpl10a-ps1, Rpl13, Rpl13a, Rpl26-ps2, Rpl32, Rpl36-ps2, Rps10-ps4,
Rps3, Rrm2, Rspo3, Ruvbl1, Sack1d, Samd1, Seh1l, Serbp1, Sgsm2, Sh3bgrl, Slc29a1, Slitrk5, Smc1a, Smc2, Smc3, Snca, Snrnp200, Snrpd2, Sox12, Srf, Srsf1, Srsf2, Srsf9, Ssrp1, Stk39,
Stmn1, Supt16, Tcf3, Tenm3, Timm13, Tmpo, Top2a, Tpm2, Tpr, Trap1, Trim28, Tuba1b, Tuba1c, Tyms, U2af2, U2surp, Ube2s, Ube2t, Ubtf, Ucp2, Vars1, Blm, Wdr6, Xpot, Zmym3
